Sequenced study genes, PMC6522337 (Table1)
Homo sapiens, Enrichr library Table Mining of CRISPR Studies

Study: PMC6522337
Set type: hits from tables of published CRISPR screens

Genes (26):
- CYB5D1 (cytochrome b5 domain containing 1)
- YY1 (YY1 transcription factor)
- CYB5R1 (cytochrome b5 reductase 1)
- CEBPB (CCAAT enhancer binding protein beta)
- FOXA2 (forkhead box A2)
- CYB5R5 (cytochrome b5 reductase 5 (putative))
- ABCG2 (ATP binding cassette subfamily G member 2 (JR blood group))
- ABCB1 (ATP binding cassette subfamily B member 1)
- CYB5A (cytochrome b5 type A)
- NR1I2 (nuclear receptor subfamily 1 group I member 2)
- SLCO1B3 (solute carrier organic anion transporter family member 1B3)
- NCOR1 (nuclear receptor corepressor 1)
- POR (cytochrome p450 oxidoreductase)
- CYB5R4 (cytochrome b5 reductase 4)
- ABCC2 (ATP binding cassette subfamily C member 2)
- CYP2J2 (cytochrome P450 family 2 subfamily J member 2)
- VDR (vitamin D receptor)
- NR3C1 (nuclear receptor subfamily 3 group C member 1)
- CYB5R3 (cytochrome b5 reductase 3)
- CYB5R2 (cytochrome b5 reductase 2)
- PPARA (peroxisome proliferator activated receptor alpha)
- HNF4A (hepatocyte nuclear factor 4 alpha)
- NR1I3 (nuclear receptor subfamily 1 group I member 3)
- ABCE1 (ATP binding cassette subfamily E member 1)
- ABCC1 (ATP binding cassette subfamily C member 1 (ABCC1 blood group))
- CEBPA (CCAAT enhancer binding protein alpha)
